# TEK knockdown 96h HEPG2

Organism: Homo sapiens
Source: Enrichr library L1000 Kinase and GPCR Perturbations
Set type: genes differentially expressed after knockdown, knockout, mutation or overexpression of the named gene
Resource: https://clue.io/

Up-regulated or higher (300):
KLHL4, ANKRD36BP2, CHAC1, AAK1, ACOXL, KCND3, CRYBB3, MCF2L2, REEP2, HS6ST1, GPR135, GLI3, OR7E87P, AANAT, IFNA6, DDR1-DT, TBKBP1, CDK13, PKNOX1, KLRC4, KLRD1, ANP32CP, MLNR, SIGLEC8, PPP4R3A,
ATP4A, GP9, AMELY, P2RX6, SOX2, CDKL2, ADRA1A, POU3F1, PRPS1L1, MAPK8IP3, VPS13A, ERC2-IT1, SMAD4, TRAP1, BOK, MTRF1L, KLF12, IGSF9B, DGCR2, TUT4, RPS15, GTPBP1, PPARD, FBXO22, RFX1,
GRAP2, ARL4D, ASTN1, ADRA1D, ZFY, MC2R, EYA3, BTBD18, FBXL18, SLC45A2, ADAM20, OSBPL7, TTLL3, MLLT1, NTN3, CHRNG, ZKSCAN4, PRP4K, FOXD3, DST, GAPDH, CHRNA6, MCF2, DENND5B, RBMXL2,
CEACAM3, LRRC3, MTUS2, OR2F1, LOC57399, DKFZP434A062, GPC1, MAPK4, RASA3, FLJ11710, REPS1, FOXL1, MC1R, GRIP2, LARGE1, PAK1, HLA-DOA, ZZEF1, KCNJ13, DYRK1B, NPFF, MFAP3L, CRYBB2P1, PDE4C, METTL2B,
DNPEP, PDE7B, OPRL1, TCP10L3, DTX3, PCYT1B, CES1P1, POLR2A, ZNF391, CCDC9, CCDC40, HR, SNU13, TAF9B, ZNF3, SLC4A7, RUNX1, NPHP4, CCL2, QSER1, IGHA1, CCDC85B, RORB, CRTC1, CACNA1B,
FAM224A, KHDC4, NFKB2, IFNA2, TXLNG, PRKN, NAT8B, GPR25, HSF2, LOC647070, LOC100130741, IST1, MLL4, RXRB, SIX5, SUPT7L, SLC25A42, PRKCG, TTC38, KIAA1661, DLGAP1, CHRNE, NECTIN1, DMWD, NPR2,
CT62, CHRNA4, EDN2, CACNA1C, NCR1, OR1E1, SCT, ZKSCAN8, AVPR1A, RNF44, VPS13B, L3MBTL1, TNK2, PRO2964, LRRN2, PSMC5, RPS28, VHL, CYRIB, PHKG2, CREBZF, EVX1, KIF17, ZBTB14, SH2D3C,
SIK2, GOLGA6A, ZFHX2, ZBTB7A, FAM182B, LGALS13, LAMA1, IKZF1, KRT19P2, MAPK7, MAST1, UTY, PPY2P, GLRA1, GNB5, TAPT1, RRN3P1, PEG10, CHRNB4, SMIM14, APAF1, PRDM8, KLF17P1, NT5M, IQSEC2,
KPLCE, RPL23AP53, FAM186A, MAPK8IP2, DCAF13, GARNL3, TCL6, FFAR3, PIK3R4, EXOSC4, IGH, RASGRP2, SEMA7A, RPLP1, MPIG6B, NPHP1, KCNA6, ARMC9, CROCCP3, GJA8, TAOK2, THRA, WNT7A, H2AC15, TEX12,
SRRT, ZNF362, VENTXP1, ZNF343, MYOG, FOXD2, TAF4B, PRX, ZBTB44, ZNF771, DMC1, HS3ST3B1, DNAAF8, LOC100508797, SBF1, GAPDHS, AP3B2, BACE2, CEBPE, SLIT1, ALDOAP2, NEUROG3, KCNQ4, NKX2-8, MOK,
RGS12, SDK2, KDM6B, FOXP3, ADAMTS7, LINC00260, DUX1, MSI1, OR3A2, KCNG1, GALR2, GRM1, EEF1AKMT2, FSCN2, MIA2, IDUA, AHDC1, RPE65, ESPN, PLCH2, MEX3C, LOC100130354, FAM193B, BLK, CST8,
NPVF, HS3ST1, ASMTL-AS1, HCG26, PARP6, EDA, LZTS1, FRS3, JAK3, ZNF444, MBL1P, BCL2, ZNF224, FBXW4P1, MAST2, SLC14A2, KRT3, CD6, ST20, PF4V1, ZNF550, IFNW1, KLRA1P, SLC16A8, L2HGDH

Down-regulated or lower (300):
FYCO1, RASSF7, RPS20, UGGT1, DNAJC8, EXOSC2, COG7, PRDM9, TXNRD2, OTOF, BNIP1, FBXO40, NFX1, TBC1D22A, COPZ1, ENOPH1, GM2A, RPS10, FRG1, PSMB1, EEF2KMT, TEX15, CTRC, SRP72, EPRS1,
LOC100131532, ENSA, PKP4, VPS4A, DENND6B, NUBP1, ZC3H7A, GMPPB, TOE1, CEP63, P3H4, EFCAB11, SGCD, PGGT1B, SLC6A5, MAN1A2, PCM1, CD300C, UBOX5, TPM1, ECEL1, LARP7, DNAJB12, CCDC57, HABP4,
IFNA4, CLCN1, AAR2, PCDH11X, HOXA4, P3H1, CTNS, TUBA1B, MMACHC, SMYD5, SETDB1, PCGF1, SNW1, MSH3, FBXW10B, HTR1F, HTR1D, VCPIP1, XPO4, TAF6L, LINC03124, R3HDM4, SETD3, STAP2, RPL29,
CD70, RRP7A, COQ7, PCYT1A, PKN2, EMC1, RPL22, ETFB, CORO7, ARMC6, PPIB, USP16, OCLM, ACTR1A, C5orf22, LRRC75B, BCL7C, NPRL3, CCNE1, PLCB2, TIMM17B, RBBP9, C1orf50, ZNF710, RHOBTB2,
RAB22A, PBRM1, TPSG1, AP3B1, DUS2, CLOCK, SLC35A2, STX8, PPP1R7, EDEM2, NDUFA13, CSF2, ELF2, NEUROD4, SNTA1, NOP56, SKIC3, KRT23, GDAP2, ARNT, CRABP1, STRN, FGF3, GPATCH1, SPART,
SNAPC3, IFT122, ANGPT4, ZFYVE9, HIF1AN, MRPS14, MON2, LILRB4, MON1B, ZNF688, RAB35, VPS54, FOXE3, S100A5, EIF3A, TAFAZZIN, AP4S1, SENP6, GPD2, MRAS, ARSB, TMED1, EIF2D, TNFSF12, PPCS,
TPT1, RSRC1, PTPRJ, NIPBL, BRCA2, CFAP74, GPATCH4, EDAR, SCLY, DDO, ZNF16, SLC30A5, DCTN3, PLA2G2E, PFN1, HFE, MCPH1, UXT, INS, PEX19, RPS24, GLRX3, SLC25A22, BRAF, SLC7A5,
UBE2D4, FANCA, CRYBB2, IBTK, GUCA1B, DOCK1, PFDN6, ARCN1, PCIF1, RECQL5, FASTKD3, SLC22A14, CNOT9, ATG13, OAZ3, MC3R, RPS29, HCN4, FAM76A, PIGO, ANKRD12, CTRB2, FKBP15, UTP14A, PRRC1,
XRCC4, PPP2R3C, SMARCAL1, PNLIPRP1, TEX13B, KDM4C, SLC25A30, PLAA, STAG1, CCT5, CARD9, FOXC2, PAK2, FLJ20712, DPYSL2, SLC66A3, TMA7, DDX28, POLR3C, DRG2, CNGB3, FAM204A, WNT8B, BTF3, JMJD4,
HYOU1, NOCT, ZNF174, GIN1, NOL6, PYGO1, GCFC2, MOS, NAGLU, ERCC8, NSL1, TOP3B, TMSB10, SIGLEC7, SDHB, PCSK6, PPCDC, FSTL4, ZMYM4, FAF1, SLC2A9, AP4M1, ARK2N, AIMP1, CLCC1,
SLC24A1, MED8, HECW1, SRCAP, TBL1Y, ICE2, LOC100134713, AP5S1, MGA, MCRS1, KBTBD4, IAPP, ATG10, PSMD7, DNTTIP2, H2BC15, KRT37, HPS1, KRT83, ATG7, RPS3A, KRT18, DNAJC16, RMND5B, ACP2,
ATP11A, EIF5, PPP3CB, EFNA5, ANKRD40, KMT5A, TCEAL4, RPL24, TUBA1C, SS18L2, NEK1, TTC27, RAN, MTOR, NPM1, KCNJ14, RPS27A, MFN2, TMED10, KIAA0586, SRRD, CEP104, ARHGEF12, TRIP4, TGFBRAP1
